# Cyclosporin A_KATO III

Organism: Homo sapiens
Source: Harmonizome dataset Tahoe Therapeutics Tahoe 100M Perturbation Atlas
Set type: drug perturbation
Association: gene-drug perturbation associations by differential expression of gene following drug perturbation
Measurement: gene expression by RNA-seq

Cyclosporin A perturbation in KATO III cell line (Tahoe Therapeutics)

Increased expression (100):
FGFR2, VEGFA, MYH9, MBNL2, P4HB, PLEC, SPTBN1, FNDC3B, HYOU1, NPSR1, PDIA3, FLNB, KRT18, HUWE1, PPP1R15A, LMO7, NCOR2, MAML2, GFPT1, ANXA1, KLHL29, NDRG1, GOLGA4, PABPC1, PDIA6,
PGM3, EEF2, ARHGAP32, MYO5B, HERPUD1, IARS1, GRB10, AGAP1, CSNK1A1, PTPRN2, SREBF2, ANXA2, HKDC1, TAF15, SRRM2, AKAP13, HM13, NFE2L1, MACF1, HSPA9, TMED2, ANXA3, KIF16B, IGF2BP2, ERRFI1,
MPRIP, RPL3, H1-0, DSPP, TPM3, NONO, SF3B1, MYO18A, KRT7, FAM13A, ANO1, MYH14, COPA, SET, DDX6, HNRNPA1, BIRC6, HDAC9, SEC61A1, LAMB3, KRT8, RAB6A, GOLGB1, FNIP1, PPDPF,
NUMA1, BRD2, ANKRD11, KRT17, USP9X, SPCS2, PRDM16, ITGA6, SPTAN1, TNIK, WARS1, RBCK1, HELZ, ZCCHC7, EEPD1, DSCAM, KMT2D, TRIM2, PMM2, FLNA, COPG1, SND1, RNF213, BHLHE40, SEC31A

Decreased expression (100):
TMSB10, TPT1, GAPDH, HSP90AA1, RPL35A, RPLP1, CTNNB1, FTL, RPS19, RPS6, HSPA5, PTMA, RPL23, RPS24, IFI27, S100A9, RPS25, RPS21, S100P, EPCAM, HLA-A, EIF1, RPLP2, YWHAB, S100A6,
RPL19, RPL28, GPRC5A, S100A10, RPL34, RPS8, COXFA4, RPS16, ATF5, SCD, MYL12B, RPL26, RPS29, RPL38, CEACAM6, RPL7A, SLC38A1, RPL27, RPL9, IFI6, RPL12, RPL36A, HLA-E, LOC102724023, DEK,
GSTP1, TM4SF1, RPS20, B2M, RPL32, IFITM3, ARL6IP1, CALM1, TMC5, RPL35, UBB, SEC61G, SERF2, RRBP1, H3-3B, CHCHD2, IER3, UQCRB, TUBB4B, RPL8, RPL37, RPL37A, GNAS, ATP5F1E, HMGB1,
RPS27A, RPL36, HLA-B, IFITM1, COX4I1, RPS23, SERPINB1, MYL12A, TMEM123, ARPC1B, ID1, COX8A, ALCAM, CLDN4, ATP1B3, RPS15, CD55, TAX1BP1, RPL31, RPL5, COX6C, HLA-C, ZC3H12B, KLF6, NUCKS1
